Gene list: LJP006 HS578T 24H-sirolimus-10
Species: Homo sapiens
Database: Enrichr library LINCS L1000 Chem Pert
Set type: genes differentially expressed after treatment with a drug or compound
Resource: https://clue.io/

Up-regulated or higher (52):
PDLIM5, MFAP5, RCN3, TM4SF1, PSD3, TCF4, MARCKS, COL11A1, APLP2, ITGBL1, SLC25A6, PROM1, GARRE1, IRS2, EFEMP1, CTDSP2, CD55, CCN2, APOD, SF1, GADD45B, ACTA1, TIMM17B, XIST, OXTR,
SRC, P4HTM, TPM1, LAMP2, SNHG32, ALCAM, SERPINE1, H2AC25, SIDT2, AMOTL2, DAB2, TENT5A, TSPAN13, GSN, TIMP3, LGR5, THBS1, LTBP3, SULF1, GRN, COL1A1, NFE2L1, TFF1, CNPY3, ITGAV,
DMTF1, DKK1

Down-regulated or lower (70):
- RRM2 (ribonucleotide reductase regulatory subunit M2)
- AK2 (adenylate kinase 2)
- GPM6B (glycoprotein M6B)
- HK2 (hexokinase 2)
- SCG2 (secretogranin II)
- REEP1 (receptor accessory protein 1)
- CXCL8 (C-X-C motif chemokine ligand 8)
- KCNJ15 (potassium inwardly rectifying channel subfamily J member 15)
- NOP56 (NOP56 ribonucleoprotein)
- GALNT12 (polypeptide N-acetylgalactosaminyltransferase 12)
- AK4 (adenylate kinase 4)
- HOXB2 (homeobox B2)
- FOXF1 (forkhead box F1)
- ADRB2 (adrenoceptor beta 2)
- CDC25A (cell division cycle 25A)
- RANBP1 (RAN binding protein 1)
- SCGB1D2 (secretoglobin family 1D member 2)
- TIMELESS (timeless circadian regulator)
- MCM3 (minichromosome maintenance complex component 3)
- FAM162A (family with sequence similarity 162 member A)
- TYMS (thymidylate synthetase)
- SCGB2A1 (secretoglobin family 2A member 1)
- MCM2 (minichromosome maintenance complex component 2)
- PFKFB3 (6-phosphofructo-2-kinase/fructose-2,6-biphosphatase 3)
- PAICS (phosphoribosylaminoimidazole carboxylase and phosphoribosylaminoimidazolesuccinocarboxamide synthase)
- CSRP2 (cysteine and glycine rich protein 2)
- LIG1 (DNA ligase 1)
- PCP4 (Purkinje cell protein 4)
- HAT1 (histone acetyltransferase 1)
- ZNF395 (zinc finger protein 395)
- NASP (nuclear autoantigenic sperm protein)
- NEFL (neurofilament light chain)
- DDIT4 (DNA damage inducible transcript 4)
- FKBP14 (FKBP prolyl isomerase 14)
- CENPU (centromere protein U)
- POLE2 (DNA polymerase epsilon 2, accessory subunit)
- HILPDA (hypoxia inducible lipid droplet associated)
- RFC4 (replication factor C subunit 4)
- TFRC (transferrin receptor)
- PCNA (proliferating cell nuclear antigen)
- MEIS1 (Meis homeobox 1)
- LAPTM4B (lysosomal protein transmembrane 4 beta)
- MCM4 (minichromosome maintenance complex component 4)
- PNP (purine nucleoside phosphorylase)
- CDC6 (cell division cycle 6)
- FEN1 (flap structure-specific endonuclease 1)
- CDK2 (cyclin dependent kinase 2)
- MCM6 (minichromosome maintenance complex component 6)
- BNIP3 (BCL2 interacting protein 3)
- CCNE2 (cyclin E2)
- GINS1 (GINS complex subunit 1)
- FABP5 (fatty acid binding protein 5)
- SLC2A5 (solute carrier family 2 member 5)
- ERAP2 (endoplasmic reticulum aminopeptidase 2)
- MCM10 (minichromosome maintenance 10 replication initiation factor)
- DNMT1 (DNA methyltransferase 1)
- PLS1 (plastin 1)
- AKAP12 (A-kinase anchoring protein 12)
- L1CAM (L1 cell adhesion molecule)
- PUS7 (pseudouridine synthase 7)
- DTL (denticleless E3 ubiquitin protein ligase adapter)
- PEX11A (peroxisomal biogenesis factor 11 alpha)
- FADS1 (fatty acid desaturase 1)
- EGLN3 (egl-9 family hypoxia inducible factor 3)
- LTF (lactotransferrin)
- CDC45 (cell division cycle 45)
- MLANA (melan-A)
- MYBL2 (MYB proto-oncogene like 2)
- GINS2 (GINS complex subunit 2)
- LRRC17 (leucine rich repeat containing 17)
